Set: RBX1
Species: Homo sapiens
Database: Harmonizome dataset CM4AI KOLF21J CRISPRi Gene Perturbation Atlas
Description: ring-box 1, E3 ubiquitin protein ligase. This locus encodes a RING finger-like domain-containing protein. The encoded protein interacts with cullin proteins and likely plays a role in ubiquitination processes necessary for cell cycle progression. This protein may also affect protein turnover. Related pseudogenes exist on chromosomes 2 and 5.[provided by RefSeq, Sep 2010] (NCBI Entrez Gene Database, 9978)
Set type: gene perturbation
Association: gene-gene perturbation associations by differential expression of gene A following perturbation of gene B
Measurement: gene expression by RNA-seq

Increased expression (309):
EPHX4, MS4A12, UPK3A, SYCE3, CFAP144, PCDHGA1, MS4A15, ZNF442, BCO2, LRP3, MYBPC1, CD53, FCGR2A, CBLN3, CXCL17, RNF222, PGA5, BMI1, HES4, GLIS1, PON3, CPZ, FAM167A, REM2, TMEM132D,
GGTA1, MYL7, H2AC21, GFY, NCMAP, SPATA45, RASL10A, LIPH, SLC2A13, MCM9, FETUB, DGAT2L6, ARHGAP36, FASTKD4, BSND, TM4SF1, SLC35G5, HORMAD2, TRIM17, RUNDC3B, PCDHB9, CCNB3, AADACL4, ASB18, BRICD5,
MUC22, SLC44A4, FAM216B, BFSP2, CHD5, PTGS2, MYO16, ITGB1BP2, SPHK1, AIPL1, SPACA1, ABCA4, HEPHL1, OCSTAMP, KCNIP3, UCN2, FNDC7, GABRA4, NUGGC, CC2D2B, ALPK2, TRIM73, SPRR1B, BRINP3, CA4,
B3GALT2, PTGER4, C2orf80, SERTM1, LRRTM2, REELD1, MGAM, CXCL13, KRT86, COMMD3, TMPRSS7, SRPK3, TMEM190, EMILIN2, TBX10, DYNLRB2, ABCA8, TMPRSS11A, MYH2, C2orf72, PROP1, DEFB109B, CCDC194, LOC124904542, SMIM31,
AKAIN1, CFAP107, TEX46, CFAP100, MINAR2, MATCAP2, ELFN2, GBP4, LTF, BEST1, NOXA1, ACTL10, NKX3-1, FLT3, CD274, MYBPHL, CSRP3, HTR6, FGF22, SLC26A3, NPPC, ACTG2, SERPINA11, CAPN14, CAPN11,
COL1A1, GPR82, ZAR1L, PGA3, SPAG4, CNTFR, ATP2B3, EXOC3L1, NPFF, SPDYE17, C1QTNF9, SH3TC1, AWAT1, SLC46A3, TCF21, SV2C, TNN, GRK7, BTNL3, ETNPPL, DCLK3, HOGA1, ZNF784, CALHM3, PLET1,
HAVCR1, ABTB1, CPA2, CLEC4G, NXNL1, OPRK1, ZMYND10, NBPF8, APOD, ZNF365, CCDC158, SLA2, GAB3, BRDT, CYP8B1, IGFBP5, SHOX2, MR1, TTLL10, EDN1, MAMLD1, C2CD4B, RGS4, MYH7B, PFN4,
CYP2D6, RAB27B, LDLRAD2, MMAA, PLA2G2A, PCDHAC1, ABI3, LAMB3, CLEC18B, TTC29, SLC17A3, AKR7A3, CISH, ART1, LYL1, IL40, PCDH19, PCDHA13, C20orf144, SPATA9, ACSBG2, AGAP2, CDH17, DLX3, ZIM2,
IDI2, SCN1B, GALNTL5, CELA2B, TGM1, EIF3CL, NRGN, APOA1, AGBL1, C16orf54, NFE2, SYTL5, TMEM184A, DKK2, ADRA1A, DNAJB7, PGM5, PADI3, PM20D1, AHSG, OR4M2, GALNT9, GALNT5, GRAPL, TRPM1,
HES2, CFAP57, SLC22A6, SLC10A6, POU3F3, GH2, TECTA, AQP10, ZNF530, TMIGD2, KRTAP10-4, FGF10, DDX53, CCDC83, SCIN, ROM1, DHX37, GOLGA8A, LCAT, ZNF429, FOXO6, ARSD, ISCA2, RAB3A, ARC,
FAM107A, SHISA5, PRKCSH, PPP3CB, ALOXE3, KIF12, MAN2A2, PRKACA, SEMA4A, GPI, GATAD2A, NNAT, TBC1D32, ADGRL3, REV3L, CSNK1D, HSD17B4, RYR2, SDHAF1, PRKAG2, FIGN, MORN2, LDHA, ATXN2L, PAK4,
ADGRL1, PAK3, SNRNP27, GINS4, RLIG1, PLS3, ZNF394, SDF4, SLC20A1, MRPL46, UCP2, PEMT, IFI27L2, ARK2N, CAPG, EDNRB, NEFL, ITPK1, PLAGL2, TUB, COL13A1, KCTD3, ZNF710, SMIM8, PPIL3,
TNFAIP2, AP3S1, MTCL2, SLC38A5, NDUFA9, AFMID, JADE1, MRPS27, SDHB

Decreased expression (135):
- MSANTD7 (Myb/SANT DNA binding domain containing 7)
- MYCBPAP (MYCBP associated protein)
- MUC4 (mucin 4, cell surface associated)
- LYSMD2 (LysM domain containing 2)
- GUCY1B1 (guanylate cyclase 1 soluble subunit beta 1)
- CHMP4C (charged multivesicular body protein 4C)
- TMEM272 (transmembrane protein 272)
- GSTM3 (glutathione S-transferase mu 3)
- GSTM2 (glutathione S-transferase mu 2)
- CORT (cortistatin)
- SLC16A7 (solute carrier family 16 member 7)
- HSD3B7 (hydroxy-delta-5-steroid dehydrogenase, 3 beta- and steroid delta-isomerase 7)
- ASB12 (ankyrin repeat and SOCS box containing 12)
- CORO1A (coronin 1A)
- ASCC2 (activating signal cointegrator 1 complex subunit 2)
- TDRD7 (tudor domain containing 7)
- TMEM79 (transmembrane protein 79)
- ISLR2 (immunoglobulin superfamily containing leucine rich repeat 2)
- EPSTI1 (epithelial stromal interaction 1)
- ZNF774 (zinc finger protein 774)
- GPNMB (glycoprotein nmb)
- CCDC63 (coiled-coil domain containing 63)
- KCNB1 (potassium voltage-gated channel subfamily B member 1)
- KLRD1 (killer cell lectin like receptor D1)
- ZNF223 (zinc finger protein 223)
- IK (IK cytokine)
- GLIPR1L1 (GLIPR1 like 1)
- CIDEB (cell death inducing DFFA like effector b)
- CATSPER4 (cation channel sperm associated 4)
- PNMA8C (PNMA family member 8C)
- KCNG3 (potassium voltage-gated channel modifier subfamily G member 3)
- ZBTB16 (zinc finger and BTB domain containing 16)
- CPNE5 (copine 5)
- MAP3K6 (mitogen-activated protein kinase kinase kinase 6)
- ATG2A (autophagy related 2A)
- TSSK3 (testis specific serine kinase 3)
- IFT70B (intraflagellar transport 70B)
- MUC1 (mucin 1, cell surface associated)
- GGNBP2 (gametogenetin binding protein 2)
- HSD17B1 (hydroxysteroid 17-beta dehydrogenase 1)
- DES (desmin)
- C1orf105 (chromosome 1 open reading frame 105)
- STAB2 (stabilin 2)
- ZNF704 (zinc finger protein 704)
- EFCAB5 (EF-hand calcium binding domain 5)
- PF4 (platelet factor 4)
- ZNF750 (zinc finger protein 750)
- BEAN1 (brain expressed associated with NEDD4 1)
- CNGB3 (cyclic nucleotide gated channel subunit beta 3)
- MAP1LC3B2 (microtubule associated protein 1 light chain 3 beta 2)
- POU5F1B (POU class 5 homeobox 1B)
- LRP2 (LDL receptor related protein 2)
- DHRS12 (dehydrogenase/reductase 12)
- SMCO4 (single-pass membrane protein with coiled-coil domains 4)
- TSBP1 (testis expressed basic protein 1)
- EFNB2 (ephrin B2)
- LRRC4 (leucine rich repeat containing 4)
- SPMIP5 (sperm microtubule inner protein 5)
- CCDC74B (coiled-coil domain containing 74B)
- ZIC1 (Zic family zinc finger 1)
- CLIC6 (CLIC family member 6)
- CADM4 (cell adhesion molecule 4)
- CD302 (CD302 molecule)
- MID1IP1 (MID1 interacting protein 1)
- NME2 (NME/NM23 nucleoside diphosphate kinase 2)
- DVL3 (dishevelled segment polarity protein 3)
- ORMDL1 (ORMDL sphingolipid biosynthesis regulator 1)
- MTREX (Mtr4 exosome RNA helicase)
- GTF3C4 (general transcription factor IIIC subunit 4)
- FUS (FUS DNA/RNA binding protein)
- ACTB (actin beta)
- ADAM22 (ADAM metallopeptidase domain 22)
- PMEPA1 (prostate transmembrane protein, androgen induced 1)
- MYCN (MYCN proto-oncogene, bHLH transcription factor)
- IMP4 (IMP U3 small nucleolar ribonucleoprotein 4)
- KLF15 (KLF transcription factor 15)
- KLC3 (kinesin light chain 3)
- PDE8B (phosphodiesterase 8B)
- NELL2 (neural EGFL like 2)
- ANK2 (ankyrin 2)
- LMNB2 (lamin B2)
- VPS50 (VPS50 subunit of EARP/GARPII complex)
- ITFG1 (integrin alpha FG-GAP repeat containing 1)
- CBY1 (chibby 1, beta catenin antagonist)
- C13orf42 (chromosome 13 open reading frame 42)
- ZNF532 (zinc finger protein 532)
- FBXO45 (F-box protein 45)
- ANKRD46 (ankyrin repeat domain 46)
- SRSF3 (serine and arginine rich splicing factor 3)
- FN1 (fibronectin 1)
- TPM4 (tropomyosin 4)
- SRSF4 (serine and arginine rich splicing factor 4)
- TM2D2 (TM2 domain containing 2)
- SELENOV (selenoprotein V)
- ARHGEF9 (Cdc42 guanine nucleotide exchange factor 9)
- CXCL6 (C-X-C motif chemokine ligand 6)
- ATOSB (atos homolog B)
- SNRPD1 (small nuclear ribonucleoprotein D1 polypeptide)
- MMP9 (matrix metallopeptidase 9)
- TFIP11 (tuftelin interacting protein 11)
- IQSEC1 (IQ motif and Sec7 domain ArfGEF 1)
- PROSER1 (proline and serine rich 1)
- DUS1L (dihydrouridine synthase 1 like)
- BNIP2 (BCL2 interacting protein 2)
- TCF7L2 (transcription factor 7 like 2)
- RPL22L1 (ribosomal protein L22 like 1)
- TSPAN4 (tetraspanin 4)
- ZNF195 (zinc finger protein 195)
- ENPP3 (ectonucleotide pyrophosphatase/phosphodiesterase 3)
- ALOX15 (arachidonate 15-lipoxygenase)
- USP21 (ubiquitin specific peptidase 21)
- AGAP5 (ArfGAP with GTPase domain, ankyrin repeat and PH domain 5)
- CCDC172 (coiled-coil domain containing 172)
- TARDBP (TAR DNA binding protein)
- RUBCN (rubicon autophagy regulator)
- LPAR3 (lysophosphatidic acid receptor 3)
- ANKRD36C (ankyrin repeat domain 36C)
- SUMF1 (sulfatase modifying factor 1)
- ZNF584 (zinc finger protein 584)
- ATF5 (activating transcription factor 5)
- LRIG2 (leucine rich repeats and immunoglobulin like domains 2)
- FBXW10 (F-box and WD repeat domain containing 10)
- AP1G1 (adaptor related protein complex 1 subunit gamma 1)
- PHC3 (polyhomeotic homolog 3)
- NDN (necdin, MAGE family member)
- RFK (riboflavin kinase)
- CYB5R2 (cytochrome b5 reductase 2)
- RBX1 (ring-box 1)
- HES6 (hes family bHLH transcription factor 6)
- TUBGCP5 (tubulin gamma complex component 5)
- ADRM1 (ADRM1 26S proteasome ubiquitin receptor)
- FAM193B (family with sequence similarity 193 member B)
- AMT (aminomethyltransferase)
- NSFL1C (NSFL1 cofactor)
- HSDL1 (hydroxysteroid dehydrogenase like 1)
